ERK5-IN-2_PANC-1
Homo sapiens, Harmonizome dataset Tahoe Therapeutics Tahoe 100M Perturbation Atlas

ERK5-IN-2 perturbation in PANC-1 cell line (Tahoe Therapeutics)

Set type: drug perturbation
Association: gene-drug perturbation associations by differential expression of gene following drug perturbation
Measurement: gene expression by RNA-seq

Increased expression (100):
KCNMA1, VCL, TRIO, SERPINE1, THSD4, SEPTIN9, SAMD4B, MAP1B, EGFR, SMAD3, FNDC3B, DST, HSP90AB1, SLC35F3, EGR1, EEF1A1, MACF1, AKAP12, MYO1E, EXT1, EEPD1, UACA, EEF2, MYH9, AGAP1,
TNS3, EIF4G2, SIK3, ASAP2, IGF2BP2, NAV2, LDHA, FTH1, HMGA2, PTPN14, EIF4G3, JMJD1C, KCNQ5, PTK2, HUWE1, ERRFI1, ZSWIM6, DOCK1, HDAC9, SFTPA2, EIF4G1, RAB7A, GOLGB1, LPP, CTBP2,
FLNA, NCOR2, AKAP13, BIRC3, TPM1, MSN, CARS1, MYO10, MYOF, ADM, HSPA8, ANKRD11, TPM3, PLEC, ANO6, FNIP1, RPS12, ASAP1, FAT1, RPL3, WNK1, MCL1, CSNK1A1, L1CAM, RERE,
AKT2, ATXN1, ARID1B, CAPZB, PRKCE, RPS17, STAT1, NUP98, PMEPA1, ITPR2, RPS2, TANC2, RPS18, CMIP, PHLDA1, RPL21, ARIH1, HSP90AA1, MTHFD1L, UBASH3B, BMP6, PCBP2, ZFAND3, EEF1G, TEAD1

Decreased expression (100):
GAPDH HSP90B1 PTMA OGA VIM PABPC1 RPS16 TAF1D ZNF292 SUPT5H RPLP0 SNX14 ARL6IP1 HSPA5 PNISR SPAG9 TMSB10 S100A6 KMT2A WDR45B PTP4A2 RPL35A NAP1L1 THOC2 CD55
MAP3K2 ARID4B TXNRD1 NOP58 ANLN RBM25 SF3B2 TMEM123 PERP GPRC5A S100A10 RBM39 NUCKS1 WSB1 ACBD3 TBC1D8 MARCHF6 AFAP1 NAMPT USP3 SEPTIN7 UGCG TM4SF1 BIRC2 KDM5B
KDM3A TMEM41B BRWD3 SLC38A2 YBX1 FBL CD44 BIRC6 VDAC1 TRA2A AP2B1 RLF CANX ELF2 IER3 ACSL4 NFE2L2 NPEPPS RAD21 RNF145 H1-0 KPNB1 TPT1 P4HA1 RBPJ
ADGRG6 ITGA2 NAP1L4 TOP2A COXFA4L3 SLC25A5 IFITM3 FOXJ3 CCNL1 ZFR NIPBL TFRC AP3B1 TPR BZW2 COPB2 YWHAZ NUFIP2 SEMA4B ANKHD1 NIPSNAP2 MARF1 VAPA B2M SQLE
